Organism: Homo sapiens
Source: Enrichr library LINCS L1000 Chem Pert
Set type: genes differentially expressed after treatment with a drug or compound
Resource: https://clue.io/

Up-regulated or higher (73):
ABHD4, ACE2, ADGRB3, AKR1C1, ALDH6A1, AMT, AMZ2, API5, ASGR1, ATP11B, ATXN7L1, AURKA, BCAT1, BEX4, BUB1, C2, C5, CACNB1, CALM1, CASP10, CBLB, CCL18, CCL25, CD84, CDHR1,
CENPS, CIB2, CNOT8, CNTN1, CORO1A, CREBBP, CYB5B, DICER1, DNAJC9, EPAS1, EPOR, ERLIN1, FCAR, FRS3, FUT9, GADD45A, GAPDH, GDI2, HFE, HSD17B11, IGHM, JUN, L1CAM, L1TD1, MAIP1,
MAPKAPK5-AS1, MELK, OSER1, PHGDH, PIN1, PKP3, PLS1, POLG2, PPP2R3C, PTK2B, RETREG2, RITA1, RNH1, RRN3, SLC25A16, SMARCA4, SNX6, SOX11, STIMATE, UBE3B, VCAN, WIPI1, ZNF586

Down-regulated or lower (54):
PRL, COMMD8, DOP1A, ITM2B, ITCH, ARHGAP19, NPHP4, SMYD3, L1CAM, TCP10L, IGHM, KIF18B, TAF1A, NPTN, SYNRG, EPHX2, DKC1, IPO7, TMEM230, LSM14A, PTPN21, COPS7B, ALDOB, TXNRD1, CEP85,
KCNK5, BNIP3, EGF, INO80B, DR1, CXXC1, HUS1, MYO1F, ID3, CHM, CHRNA5, NUP88, HUNK, ASAP2, RAD50, NALF2, ECPAS, MARS1, PRPF18, IL6ST, KCNQ2, LHCGR, TM4SF1, EPS15, BECN1,
ACTL7A, WFDC8, UTP14A, ID4

Gene set: CPD003 PC3 6H-geldanamycin-10.0
